Genes Down-Regulated In Astrocytes Of HD Patients Vs Control PMID32681824
Homo sapiens, Enrichr library HDSigDB Human 2021

Study: PMID:32681824
Set type: gene signatures collected for Huntington's disease research
Resource: https://www.hdinhd.org/

Genes (1548):
CRLF3, RNF217, CLIP1, PSD3, MAP4K3, FAM171B, NUP58, TENM3, ELOVL6, HERC2, WDPCP, ACAA1, AKAP9, PHF21B, CDC16, CLIP4, RPS6KC1, KMT2E, RAB6C, LRRC4C, GALNT1, MSH3, RALGAPA1, FNBP4, KDM5B,
RABGAP1, NDUFV1, NSUN3, KLHL28, U2SURP, AP3B2, PROS1, RPL29, ATL2, CHI3L1, SRSF11, INTS10, EEF1A1P5, PDLIM5, NPL, ARHGEF26, ZNF595, HEPACAM, TMEM220, MID1, DTNA, KRIT1, OSBPL6, WSB1, MTF2,
RPL30, ZNF732, CPQ, MFGE8, ITFG1, RPS24, GREB1, ZDHHC13, NCOR1, PCCA, CSTB, POU2F1, STK39, POU6F2, DPY19L2P1, NCAN, TNRC6C, PON2, HS3ST5, NCAM1, FEZ2, RAB6D, COX4I1, SDC4, TMEM260,
ZFAND6, NRG2, SAT2, EIF5B, PREPL, ZSCAN5B, HEPH, MYO6, VPS54, SLC4A4, XAF1, STXBP5, HSD17B4, SAP18, NDFIP1, SNX14, KIAA0586, CDK13, TENT2, MAP3K5, FUT9, ATP9B, AGL, SDC2, PHC1,
ZNF334, PPP1R12A, FILIP1L, FTL, ORC3, KNOP1, HTT, CHD9, MAOA, HERPUD2, TNPO1, PPWD1, GPM6A, RGL1, GRIA2, KATNAL2, BRWD1, RGS20, TFCP2, SPAG16, SDS, PHKA1, AMZ2, RPL23A, NBEAL1,
ZRANB2, FGFR3, ABHD18, KMT5B, PCTP, WIF1, CHRDL1, PCDH10, PIAS2, PDGFC, IMMP2L, UFL1, ITM2C, ZFHX4, BEX3, SLC1A3, USP25, CYB5A, KCTD16, C8orf44-SGK3, RSRP1, ZMYM4, DHX32, FBXL5, AIG1,
CNTNAP3C, PMS1, ACACA, GPHN, ITGA7, ANKDD1A, TAOK3, POLE2, ZNF518A, IL33, CDK5RAP3, DPH6, EIF5, DNM1L, MNAT1, DLC1, GRID2, CARMIL1, PCBD2, BABAM2, TRIM9, FBXO21, KLF12, ITGB3BP, SLC6A1,
LRP12, GARNL3, RBMS3, PKN2, TENM2, DZIP1, GATAD1, CASD1, PCM1, KREMEN1, HECTD2, RGS7, NOD1, RPL19, ATF7IP2, ATP5F1E, PUS7L, ADD1, SLITRK2, THBS4, MRPS25, TPT1, TMA7B, ERO1B, TERF1,
ADGRL3, ASRGL1, USP40, HHIPL1, HIVEP1, RASL10A, CEBPD, CAMTA1, HNRNPCL4, PRICKLE2, CALN1, SAT1, SF1, ALPK1, ARMH1, PDE7B, GPCPD1, WASHC4, FNBP1L, GABRB1, SCP2, ELP4, HERC1, NMD3, CGNL1,
XRN1, PCDH9, ARSJ, GRIN2C, CACNA1C, ACTG1, KIFAP3, MAMDC2, GLDC, ATRN, TNS2, USO1, NTRK2, ERLEC1, USP24, DCLK2, NRF1, ABCC9, EFR3A, PDXDC2P, MAPRE2, NTM, CCDC66, RPL23, MDH1,
COX20, CNOT4, DMXL2, FBXW11, PPM1L, MAGI1, CDH2, ITGB1, CDH10, TRMT10B, PCMTD1, MTM1, ME2, METTL15, DECR1, HSDL2, KCNIP1, CACNA1A, TYW5, SEC31A, FN1, MAGI2, CHKA, SLC30A9, RPS4X,
TRA2A, RCN2, PPP1R3C, RPS6, ZNF90, PTAR1, NFIA, BRAF, CST3, CAPZA1, APPL2, GPR37L1, RAPH1, SUGCT, TRPM7, MPPED2, PIGN, THSD7A, CCDC14, PARP6, CRY2, GPC5, RBM26, AHI1, WDR12,
BDP1, GPR173, DZIP3, PDZRN3, RPS11, IMMP1L, ACTR10, GLRX, EIF1, FBN1, NME3, TMCC1, UNC5C, GSAP, SOX2, MBD5, HNRNPD, SUCO, ZNF827, NIPBL, EPB41L2, ABHD2, TAF1D, STOM, PTCH1,
CYP2J2, AVIL, BRINP3, ZFR, ITPR2, ZC3H8, SECISBP2, CEP350, MCM9, ANKFN1, SLC8A1, ALK, PRIMPOL, SYNE1, PTPN9, PDZD8, PHACTR1, CKB, RNF111, ZNF728, LGR4, SETD3, ZFYVE16, ZHX3, SUGP2,
UQCRC2, CEP112, TSC22D1, FTH1, OGA, TEFM, TUBB2A, SRSF4, PPM1B, TMX3, LIN52, TP53BP2, STK3, ARMCX4, ARHGAP5, HNF4G, SLC44A3, TTC19, SIK3, NEK1, FABP5, DCAF10, NUMB, IQCJ-SCHIP1, NID1,
KLHDC10, IDH2, SRSF5, PPP2R2C, CEP192, ZNF521, PFDN5, MINDY3, SYT11, FBXL17, DNAH14, SON, FGFR2, GPR155, TRIP12, MTMR10, MGST1, SCAF11, DDX5, LANCL2, RPLP2, ICE1, CNIH3, UBE2E3, EEA1,
NRP2, SCRG1, ZRANB3, SOS2, MYCBP2, CISD1, STRBP, NRBP2, AASS, RPS23, COMMD1, GALNT11, NKAIN4, NLGN4Y, RBFOX2, CAT, ZNF117, GFRA1, LRRFIP2, RIC1, DCHS2, CNTNAP3, SEMA4B, CNTNAP3B, RNH1,
RPL15, ELMO2, SLC25A37, FSTL5, MGLL, RPAP2, AMMECR1, MPC1, ZNF213, GSTCD, DNM3, HSPA5, KBTBD12, ALCAM, NCOA1, ATP1A2, BBS2, SENP7, ROBO1, KIAA0319, ETFDH, AASDH, APC2, ZCCHC7, CATSPERT,
THOC1, KIF1B, ME1, KIAA0319L, NOL4, ARL3, RALGPS1, ACADM, NAV3, FAM162A, RDX, FARS2, LONP2, GOLGA1, LTN1, LDAH, MICB, CD38, NFE2L2, FBXO7, EEF1A1, RIC3, RPL32, KIF21A, AMY2B,
NNT, UQCRH, MFAP3, GPM6B, DENND4C, LMBRD1, LYVE1, SERP1, FGGY, THSD1, CAPN7, INPP1, TDRP, ASAP2, SGCE, GABRA4, ATAD1, BMP2K, PNKD, VEZT, MYO10, SNTA1, LYPLAL1, FASTKD1, CRYL1,
ALDH1A1, ADHFE1, HIBADH, CRB1, RPL7, STRADB, GLI3, TMED8, LMLN, TMEM232, RERG, MERTK, ID4, XPO1, ABI1, TOMM7, ZSWIM6, GALNT7, NF1, AKAP7, WWC1, CDK8, VEGFA, SEC23A, COL16A1,
BSG, RBL2, DNAJB14, CMYA5, NASP, CCDC24, TOGARAM1, OLFM2, GPATCH2, CFAP70, ATP2B2, OTUD7A, CDH12, AIFM3, PNISR, CAPN2, ACTR2, C2CD5, MTR, FGD4, CYP4V2, TIPARP, ATP5MJ, RBM39, GRAMD1C,
HECTD1, CLTC, GLUD1, EFEMP1, HTRA1, GTF3C6, CDHR3, LETMD1, APC, UQCRHL, PLEKHO1, SEC62, SEMA4A, ADAM23, AMY1B, INVS, PHIP, SGIP1, ATP1B2, ZNRF3, UQCRB, BICD1, SMIM8, COX7B, PLPP3,
NKAIN3, ADD3, MTMR3, BTRC, ICA1L, TBCA, FADS2, KIAA0825, APBA1, CWC27, SFXN5, EXOC7, NIN, DMTF1, FOXRED1, SPIN1, KIAA0930, NBEA, PNN, SIRPA, MT3, DDX24, RALGDS, NPAS3, PRELID2,
TRDN, ACO1, ZNF462, MT2A, FAR1, DMXL1, PTEN, HINT1, TMCO1, DPP8, CDC14B, TUT4, TSC22D2, FBXL7, ATXN10, PIBF1, PGP, CSGALNACT1, TRIM66, SRSF7, ANKUB1, ECHDC2, CACHD1, ZDHHC17, ZNF248,
NRP1, SRP54, ANKAR, NDUFB3, TAX1BP1, ACSS3, COPS9, B3GALNT2, SLF2, GLUL, SLC35F5, LRP1, ERBB4, SLC15A2, TSPOAP1, PJA2, WDR35, NEGR1, MRPL33, OSBPL11, SLC35F1, CDH20, ROR1, TBCK, ATAD2B,
TDRD3, RNF180, ZNF726, ID2, WASF3, IFITM2, PTCD3, KLHL5, CCDC171, KPNA3, PLD5, PDE5A, ENHO, LRPPRC, AMY1A, STRN3, PURG, NUCB2, CIRBP, TBC1D19, CGGBP1, UBR3, YME1L1, SLC25A36, ATP5F1EP2,
BTAF1, ANO5, SGK3, RALYL, MLLT3, MEIS1, NFAT5, LRMDA, ACAP2, CSNK1A1, PPM1K, ENTPD1, KCNIP4, AHCYL2, ACSS1, GRAMD1B, P2RY14, N4BP2L2, SULT1A1, RANBP9, PAXBP1, KLHL2, UBN2, RIDA, DDX50,
ETV1, CEP63, CBR4, ARID1B, FKTN, PLCG1, KIF3A, CCDC191, SENP6, THSD4, SPRED1, DOCK4, GDAP1, SULT1A4, LRP1B, B4GALNT4, PDE4D, RAB4A, PIGZ, CAPRIN2, COX6C, PLCB1, DPY19L3, PHC3, PCNX4,
ITM2B, SELENOI, SPPL2B, PRKN, METTL15P1, CLHC1, SMCHD1, TPT1P8, IL7, GLCCI1, FXYD1, ETNPPL, WDFY3, SLC25A48, MALRD1, DYNLL1, APIP, RPS7, ARID4A, PLPP1, PCNX2, EXTL2, TCF7L2, PPP2R3A, SCFD1,
CPLANE1, GNPTAB, NMNAT3, ZC2HC1A, WDR17, DENND1B, FAM120A, DYNC2H1, YTHDF1, RABGAP1L, MBOAT2, SPACDR, MRPS16, GABRA2, EPC1, TMEM170B, ANO10, ALDH7A1, PARG, PTPRG, TERF2IP, SCMH1, RPL36AL, SOX6, HNRNPDL,
NDUFA12, CELF2, PCDH7, NOTCH2, LCLAT1, RBMX, PHF14, COMMD10, ZBTB43, STON2, VPS13A, KIDINS220, FAM181B, RASA1, ARMC8, GNAO1, KAT2B, TMEM132C, PBRM1, PDXDC1, DACH1, PRDM5, ASCC3, ANGEL2, CNKSR2,
ZSCAN5C, WLS, PAQR3, ZNF292, HS2ST1, ZFYVE21, ITGA9, ZNF326, RPS27A, KIAA1958, LRRN3, GPBP1L1, MFF, PITPNC1, ZNF277, ANKRD12, SPATA6, STOX1, RAVER2, REPS1, CYP46A1, FADS3, DRC11, OCIAD1, UBE3A,
FAT3, UBA5, RPL11, S100A1, HDHD3, BCAR3, ERI2, MFAP3L, OAT, FNDC3A, KIF5B, HMGN3, ZNF780B, CC2D2A, RNF150, RFX7, ANKRD29, ADGRB3, RHOJ, CATSPERE, ASPH, RBFOX1, MAST4, MRPL51, WDR59,
SRSF2, CABLES1, SLIT1, CLEC16A, SULT1A3, RLBP1, PPP3CA, SORCS2, FRMD4A, PDE3A, FABP5P3, HELZ, RNMT, LGI1, BTBD8, SALL3, SPOP, ENO4, OLA1, XPA, CD47, TUSC3, FBXL13, PMP2, USP15,
EIF2S3, ADGRG1, EHMT1, CPT1A, SOX5, CYB5B, USP16, ST7, RBM25, POGZ, NSRP1, CLASP1, CADM2, RBM28, ORMDL1, CLYBL, TMEM164, DPY19L2P2, RB1CC1, CMIP, HIBCH, TAF15, ACSBG1, XRCC5, SETD4,
PCGF5, SPATA1, PRKG1, ATP2C1, GLUD2, UBXN4, NEDD9, SLC1A4, PLSCR4, STRIP2, EDEM3, NT5E, PLEKHG1, PCNX1, ARHGEF9, CHCHD2, YTHDC2, NDUFB2, SLX4IP, MTHFS, ATR, PRP4K, GOPC, SCRN3, BOD1L1,
TOX, PDE4B, SCLT1, TRIM33, MON2, ACTR3B, SLC18B1, SERPINE2, ATP5PF, PAMR1, ENOX1, EIF2S3B, MAPK4, SETD5, CDC42BPA, ZDHHC21, RAB11A, ZNF207, ZNF708, CLK4, JARID2, COL5A3, GOLGB1, S100B, DNAAF9,
TTC3, NKTR, ATP2B1, MTMR1, CCDC88A, MEF2C, HGSNAT, ZNF716, LMOD1, HLTF, MAP3K13, CCDC82, APCDD1, IRAK1BP1, ABCD3, RPL37, AFDN, ZSCAN5DP, UPP2, SLC1A2, RNPC3, ACADVL, EML4, TMA7, INTU,
RPL14, PPDPF, FOXG1, PER3, NIPSNAP2, PFDN1, AP3B1, HNRNPCL2, GALNT16, FGF2, GNAQ, HDDC2, OAF, CHPT1, ARPP21, LIFR, RYK, CLDN10, ANKRD26, CEP57, ATP10D, AGT, CALM1, TOM1L1, ESYT2,
TM9SF3, IGSF10, GCC2, MTIF3, ZSWIM8, EYA1, TMEM132B, MTX2, HIF1A, CHST1, COL11A1, SHPRH, E2F3, PDCD6IP, HADHA, NCKAP1, MAP9, TEX9, MRPS5, BICC1, OPHN1, RALGAPA2, JMJD1C, AHCYL1, TJP1,
FAF1, FKBP10, FAM199X, DLGAP2, RPS15, COMMD6, RPL36A, SPTAN1, FKBP9, ZNF638, ILK, MARK1, SRI, PGM1, CREBZF, SMARCA2, RPS25, MAGED1, RPL35A, PARD3B, RAD51B, KLHL23, GPLD1, ZSCAN5A, PPP3CB,
NDRG2, SETX, SCHIP1, NDUFB4, MXD4, LHX2, MKLN1, NRCAM, ADI1, ALMS1, ZMAT1, MTERF1, SENP5, WNT5B, KCTD3, LARP1B, WASHC3, SPRED2, AGBL4, COXFA4, RPL27A, MMD2, TBC1D1, UGP2, ZEB1,
FERMT2, MTERF4, SUMF1, GRIK2, ESRRG, AP2B1, KCTD8, LPIN1, SPAG9, CCDC7, NAALADL2, CEP85L, ETFA, EIF3E, ABCB7, DIO2, EPS8, ZNF718, ARFGEF1, FRS2, DCUN1D1, TTC8, IFT88, RIMKLB, RPS12,
FAM185A, GJB6, RASA2, HOOK3, SLC25A27, CYFIP2, TMSB4X, CHSY1, ARHGEF11, LRRC49, NAPEPLD, ODR4, NHSL1, GTF2I, NDUFS4, BMPER, DPY19L2, PRDX1, TLK1, ZNF280D, ECPAS, GABBR1, FAM227B, POU3F2, TANK,
RAB11FIP2, AKAP12, PCLO, SYT14, PLAGL1, ADAMTS17, PDGFRB, HNRNPC, STK33, DLG2, ATP6V1H, UQCR10, IFITM3, RPL24, UGGT2, VPS29, RNF130, TCERG1, VDAC3, MEGF10, CFAP221, CKMT2, RPLP1, FBXL2, HMGN1,
MACROD2, SCAPER, WDR7, CACNB2, KCNQ3, MGAT4C, SBF2, CDC14C, SLC9A6, BAALC, CTXND1, BIRC6, VWA8, NR3C2, NSMAF, DDAH1, DNAH7, GRID1, HMGN2, PPP2R5A, NSD3, SNRNP70, CCS, DHX36, ARHGAP24,
TMEM132A, HDAC8, MT1X, F3, CEP164, NOVA1, ATP2A2, MAPK8, RHOBTB3, GRM7, ZMYM2, ARHGAP31, APOC1, KATNBL1, EPB41L5, EID1, BTBD10, HACD3, SFXN1, GPAM, PTPN13, GJA1, TTC14, XRRA1, PHF20L1,
LSAMP, CAAP1, FBXL4, REV3L, EAF2, ATE1, HFM1, SLC6A11, ZSWIM5, HOPX, COX7C, ABCA1, PKIA, COL23A1, RASSF4, BRD10, MAT2A, RYR2, IDS, DGKG, DDX17, MAK, OMG, PPP1R1B, FOXJ3,
CPEB4, BAZ2B, USP47, DMGDH, PSMA3, PIK3R1, MTREX, MCCC1, CUL5, RPS13, CCNL2, SPATA7, TTPA, SPARCL1, RSF1, ERCC8, SYCP3, NAP1L4, NCKAP5, CACNA1B, GPD2, SLC14A1, ACYP2, NDUFAF8, MKRN3,
RAB6A, MYO9A, GRM3, POLK, SOD1, CCPG1, ADGRV1, CPNE8, LUZP1, RHOB, HMGCLL1, UBR2, IGSF11, ITSN1, DHX29, GPATCH8, ALDH1L1, ARGLU1, PBX1, LRRC3B, ARL13B, PEBP1, MOXD1, HMG20A, PPP1R9A,
PRSS23, MED12L, CHST9, CC2D2B, SARAF, PDLIM3, CRLS1, SCG3, WRN, FARP1, FGFR1OP2, TRPC1, SPON1, PMP22, HNRNPA2B1, LUC7L3, OXTR, SLCO1C1, PAPLN, R3HDM1, SECISBP2L, MICA, RAB3GAP2, ATP13A5, SLC25A12,
PDK4, SMG1, ZNF607, TMEM168, BRINP1, FSIP2, ARNT2, TPR, AQP4, UBE2J1, BCLAF3, FGD6, MRO, ADM, RORB, POFUT3, BCKDHB, CXCL14, ZNF654, MAP2, OOEP, CHCHD10, XKR6, SLC3A2, PSMG4,
SMURF1, DYNC2LI1, LDHB, EPS15, ANKRD17, PIGC, GCFC2, LRRC7, HSD17B12, ARHGEF12, CRIM1, SOBP, ADK, VIM, METTL24, ABCD2, ELOVL2, PPP3CC, SLC25A46, MOV10, TNIK, PRKACB, DDIT4, ATRX, CCSER1,
CMC2, TSPAN7, DENND5B, SNRK, EPHB1, GAPDH, SEL1L3, MSRB3, NEK9, SRGAP3, SH3RF1, NRDC, CECR2, INPP4B, GOLGA4, SH3GLB1, PTPRZ1, RUFY3, RECK, PHKB, RAP1GAP2, AKAP10, PPIP5K2, TTYH1, CHN1,
MMP28, CRYM, LRIG1, MPHOSPH8, ARSG, CAMK4, KCND3, ORC2, EPM2A, UBA6, MAGI3, NUS1, AMY2A, FAM184A, MAPK10, CAPS2, CADM1, MAN1A2, EFR3B, TRERF1, CHL1, SRPX2, TSHR, SGPL1, ATP5MG,
BHMT2, PHLPP1, AMY1C, CADPS, MICU3, GPATCH2L, SLTM, SF3B1, SLC35H1, URI1, ATP13A4, APOO, SERF2, BRINP2, STK17B, ANKRD10, BMPR1B, LONRF2, ST3GAL5, SH3RF3, CSPG5, EPHA4, ZSCAN18, BDH1, DDHD1,
WNK3, PHACTR3, CD46, GNA14, GLMN, ZNF490, ASTN1, TIMP3, PPP2R2B, ARMH4, VPS13C, KLHL8, NTRK3, AHCTF1, KTN1, NLGN4X, NEO1, RGS11, NRXN1, TARBP1, HNRNPCL1, TPCN1, ITGAV, ANO8, GABRG1,
TFG, RAB28, SCARA3, SPRY2, FGF14, EPHA6, ZC3H12C, TAB2, PDE10A, IFNGR2, SCFD2, ROCK2, CPE, PLXNA2, EFCAB6, PTPN4, RYR3, UPF3A, RPL5, ACER3, TTC17, MEIS2, HIF3A, USP3, TM2D1,
SEC63, SULT1A2, SLC35D4, CHCHD2P9, AFG1L, NRSN1, EDNRB, NKAIN2, UNC80, TUBB2B, SRP14, CLCN3, SRRM1, TOM1L2, DDX18, ABL1, TMOD2, NDRG4, SMURF2, ANKS1B, SPTBN1, SFPQ, KALRN, SUPT3H, DENR,
NACA, LRP4, ATP5MGL, CYP7B1, PNPLA8, BCL2L14, PCED1B, SHROOM3, FHIT, EXT1, ARHGAP32, ACTB, CCSER2, RPL38, WDR27, PID1, CA12, CLASP2, POLI, PIK3C2A, SELENOF, SLAIN2, CSAD, APOE, EXOC1,
DBI, UNC79, ZNF780A, CCNC, PPP6R3, FAM204A, SEC13, RBBP6, PAN3, DENND4A, PREX2, ACSL3, BCAN, CRYBG3, AAK1, LGI4, ABCD4, LMO3, HSF4, RPP38, S100A13, PTN, ANGPTL4
